Organism: Rattus norvegicus
Source: Enrichr library DrugMatrix
Set type: genes differentially expressed in rat or human cells and tissues after a compound
Resource: https://ntp.niehs.nih.gov/drugmatrix/

Up-regulated or higher (280):
Lage3, Myo9a, Mmp2, C18h18orf32, Rpl18, Ube2b, Mrfap1, Atp5f1c, Comt, Hacl1, Psmc1, Pah, Rpl10, Npc2, Rpsa, Churc1, Usp2, Psma6, Reln, Akap4, Manba, Popdc2, Sars1, Eif2s1, Cisd1,
Dnajc3, Apoa1, Rack1, Cxcl16, Alb, Ssr4, Ddx24, Gc, Sub1, Katnbl1, Mrps12, Mgmt, Ccng1, Eef1b2, Fkbp11, Timm23, Mtch2, Rps8, Pgam1, Vdr, Rpl6, Gars1, Serpina3c, Cr1l, Tubb4b,
Hypk, Abcb11, Mgat3, Fth1, Vipr1, Msmo1, Irak1, Cavin3, Hbs1l, Smim14, Gpnmb, Ssr3, Tmem147, Slc10a1, Dusp2, Rai14, Pcna, Capn9, Pgap6, Col4a1, Tspan31, Tgoln2, Nme1, Rbbp7, C9h2orf69,
Pdlim1, Tmem135, Tmem50a, Slc7a12, Rps15, Clec4a3, Acsl4, Papss1, Kcna2, As3mt, Tmed10, Rpl39, Asic3, Igfbp2, Shmt2, Fads1, Gatad2b, Vdac2, Plau, Mrps5, Wsb2, RT1-Da, Akr1d1, Pkd2, Mrpl17,
Tln2, Nme2, Zfand6, Banf1, Tyrobp, Aif1, Acly, Cdc45, Hmga2, Immt, Inpp5b, Rps17, Rps3a, Lypla2, Ghdc, Ppp4r3a, Cth, P4hb, LOC120101643, Ssr2, Tacr1, Zfp36l1, Pklr, Ctsl, Rnaset2,
Xirp1, Rpl23, Tnf, Npm1, Adcy10, Rps20, Ywhah, Hnrnpk, Uqcrh, Mllt6, Creb1, Guk1, Capn15, Tprg1l, Spcs3, Tusc3, Vps51, Txnip, Nr1h4, Fabp7, Serp1, Cd53, Alpk3, Cept1, Ibsp,
Vamp4, Muc17, LOC302085, Slc25a30, Nptxr, Abtb2, Marchf9, Sstr2, Inhbe, Tmed9, Cyb5a, Tnfrsf11b, Rbm25l1, Glod5, Gabarap, Flna, Vdac3, Pck1, Atp6ap2, Sod1, Rps5, Ptpn7, Gpha2, Atp5mc1, Cyp2c6,
Hsbp1, Scn4a, Rexo2, Foxa3, Ceacam9, Calm2, Pdcd6ip, Lgals3, Hmgn1, RGD1561181, Eif2s2, G6pc1, Ufsp2, G0s2, Hspa8, Ebf1, Septin5, Adra1b, Cdk1, Gldc, Chmp5, Atp5f1a, Pon1, Slk, Anapc2,
Avpr1a, Sec11c, Tcp1, Ran, Spon2, Mbd3, Rps11, Serpini2, Cyp2c22, Ppm1f, Trnt1, Atp6v1c1, Mrpl41, Ptcd3, Ccdc47, Stmn1, Ppp1ca, Uso1, Dapk1, Chst10, Cycs, Rab5if, Mpc1, Selenop, Rps19,
Ccl6, Pabir1, Gsta2, Mgst1, Vmp1, Cltc, Tmed2, Gorasp1, Hrg, Smpdl3a, Cd74, Perp, Pld2, C1qa, Spp2, Sec11a, Cyp17a1, Myd88, Arf4, Cyp1a1, Chrna1, Psmb3, Rrp7a, Sumo3, Snx5,
Snrpel1, Setd1a, Ammecr1l, Selenof, Nupr1, Akr7a3, Sult1e1, Leng9, Rpl32, Pola2, Cdh1, Ndufb11, Atp5po, Olig1, Canx, S100b, Asxl1, Adora3, Pcsk7, Dus1l, Aanat, Prpsap2, Serpina10, Pip5k1c, Faap24,
Pon2, Cyp2e1, Med1, Isyna1, Txn1

Down-regulated or lower (320):
Abi1, Serpina3n, Mst1, Serpina11, Prodh1, Ddc, Acy1, Mtarc2, Ndufs7, Creg1, Abcc6, Tmbim6, HSD3B, Cyp3a23-3a1, Tars1, Hpn, Tmem14c, Mpst, Prdx1, Fam162a, Cd302, Cops4, RGD1564906, Oaf, Asgr2,
Azgp1, Naxd, Mat1a, Dmgdh, Hand1, Gckr, Ephx1, Slc22a7, Abhd14b, Nt5e, Abat, Nipsnap3a, Nedd8, Etfb, Ddx6, Grpel1, Lamp2, Cfi, Echdc1, Clu, Sult1a1, Nlgn2, Iah1, Lamtor1, Cyp2a2,
Pmpca, Psmb7, Vegfa, Vtn, F5, Plbd2, Lhpp, Psme1, Slc6a13, Acat1, Mdh2, Gjb1, Nit2, Ybx1, Stap2, Wbp1l, Lman1, Retsat, Sert1, Pemt, Btf3, C9, Ehhadh, Smad5, Slc38a3,
Rdh7, Osgin1, UGT1A6, Khk, Uqcrc2, Ugt2b15, Dgat2, Emc3, Cox7b, Haao, Egfr, Tsc22d1, Fabp1, Cyp3a18, Selenow, Slc66a2, Lrp1, Dcxr, H1f0, Arap1, Itih4, Nipsnap1, Echdc2, C4bpa, C2,
Acox1, Ninj1, Rnh1, Cyp2c11, Upb1, Swi5, Tbca, Eci3, Cyp51, Sar1b, Enpp3, Csrp1, Csad, Bkgd, Nr1i2, Pbld1, Grhpr, Mcee, Aldh3a2, Tmem176a, Msrb1, Cdo1, Gstt3, Mpnd, Ca5a,
Ndufa5, Cideb, Ak3, Rcbtb2, Hao2, Abca8a, LOC100910973, Slc25a10, Atp2b1, Cp, C4bpb, Stard10, Ugp2, Slc22a1, Ldha, Scp2, Tpt1, Irf2bpl, Aspg, Map2k5, Inmt, Rarres2, Nfib, Ncln, Ppdpf,
Acadvl, Cxcl12, Cdc50a, Acaa1b, Ppif, Ces1c, Pxmp4, Suclg1, Gcgr, Itih3, Serf2, Ssna1, Cebpa, Stac3, Hoga1, Lamtor2, Acadl, Bsg, Selenbp1, Serpind1, Lias, Esd, Pecr, Fgb, Gda,
Nrep, Ethe1, Rnase4, Rbp1, Hspe1, Gclm, Pttg1ip, Mxd4, Snrnp25, Fah, Enpp1, Pdia3, Ca3, Fahd2a, Luc7l2, F10, Nubp1, SULT1C1, Atp5f1d, Kmo, Xylb, Ces1e, Ldhal1, Asgr1, Mgat4b,
Gamt, Ang, Fbp1, Fetub, Rpl12, Napa, Hadh, Timm10, Plpp3, Sult2a1, Rnf130, Eif5, Tmem256, Macrod1, Cmbl, Apoa2, Tmem53, Vkorc1, Adipor2, Atp5mc2, Fmo5, Ctdsp1, Slc37a4, Gucy1b2, Cyp4f6,
Hal, Apcs, Slc7a9, Carhsp1, Akr1c14, Prodh2, Lipc, Agt, Furin, Tst, Hebp1, Adh1c, Gnmt, Mrpl16, Wbp2, Secisbp2l, Abcc2, Plaat3, Ahcy, Gstm1, Gsta3, Slc27a2, C3, Ftcd, Ndufa3, Ndufv2,
Adra2b, Pmvk, Apoe, LOC685548, Apoo, Ndufb8, Hspa5, Serpina3m, Cope, Slco2b1, Papss2, Tspan12, Tsku, Ei24, A2m, Apoa5, Mterf4, Gbe1, Srd5a1, Acsl1, Plg, Ctsc, Ephx2, C13h1orf115, Il33,
Araf, Otc, Adtrp, Cpb2, Jun, Clpx, C5l1, Sdhb, Aadac, Cxxc5, Arf5, Lcat, Mbl1, Mrpl9, Wfdc2, Pgk1, Masp2, Baat, Glyatl2, Prph, Proc, Acads, Acaa2, Pnrc1, Coq9,
Slc25a25, Babam2, Serping1, Isca2, Rnls, Cela1, Ppa1, Apoc1, Orm1, Pigr, Pdia5, Col18a1, Dhrs1, Alcam, Hp, Phb2, Mtarc1, Cops9, Glul

Gene set: Carbon Tetrachloride-400 mg/kg in Corn Oil-Rat-Liver-3d
